# SA-1457305

Organism: Homo sapiens
Source: Enrichr library LINCS L1000 Chem Pert Consensus Sigs
Set type: genes differentially expressed after treatment with a drug or compound
Resource: https://maayanlab.cloud/sigcom-lincs/#/Download

Up-regulated or higher (244):
A2M, ABLIM1, ADGRL3, ADI1, AGT, AHNAK2, AKR1C1, AKR1C3, ALDH3A2, ANOS1, APEX1, APOC1, AQP4, ARF3, ARHGEF3, ARPP19, ASCL1, ASRGL1, ASS1, ATP2B4, ATP6V0E2, BAALC, BCL6, BEX1, C1RL,
C1S, C3, CA12, CCL20, CCND2, CD34, CD99, CDC25B, CDK14, CDK4, CDKN2A, CEMIP, CFI, CHI3L1, CHI3L2, CHL1, CIAO3, CKB, CLDN10, CLIC4, CLIP3, CNN3, COG2, COG5, COL1A2,
COL3A1, COPS7A, CP, CRYM, CTNNA2, CTSH, CX3CL1, CX3CR1, CXCL5, CYB5R2, CYBRD1, DCLK1, DIO2, DLD, DLG5, DLK1, DNAJC12, DOK5, DPYSL2, DRC9, DYNC1I1, EGR3, EIF1AY, EIF4G1, EMP2,
ENPP2, ETNK1, F3, FABP7, FAIM2, FERMT1, FOXG1, GAP43, GASK1B, GFAP, GJA1, GLUL, GNAI1, GOLPH3, GPC1, GPM6B, GPR37, GPRC5B, GRIA1, GRIA2, GSTA1, GSTA4, HEY1, HNRNPF, HOPX,
IFITM3, IGFBP2, IGFBP5, IL1R1, IRS1, ITPKB, KCNN2, KCNS3, KDM5D, KIAA0930, KRT17, LAIR1, LGALS8, LIF, LMO3, LMO4, LPAR1, LRIG1, LTBP2, LTF, LUM, MAGED1, MAOB, MAP7, MAPK1,
MAT2A, MEF2C, MKNK1, MLPH, MMP7, MOXD1, MREG, MRTFB, MSH6, MSLN, MSMB, MT1F, MT1M, MT3, MUC4, MYBPC1, MYRF, NACC2, NCAN, NCOR2, NEBL, NKX3-1, NPM3, NPY, NRCAM,
NSL1, NTRK2, NUDT11, NUP85, OMG, PALLD, PAMR1, PCSK1, PDCD6, PDGFRA, PDP1, PEA15, PEX5, PLCB1, PLP1, PLPPR1, PMP2, POPDC3, PRKCA, PRPF19, PRUNE2, PSD3, PTGDS, PTPRE, PTPRZ1,
QDPR, RAB40B, RAD23B, RAMP1, RAPGEF4, RBP1, RBPJ, RELB, RETREG1, RFC4, RIMS3, RNF130, RPS4Y1, RPS6KA2, SCD, SCG5, SCRG1, SEC14L2, SERPINA3, SERPINA5, SERPINB5, SERPINE2, SERPINF1, SFTPA2, SFTPB,
SH3GL3, SLC11A2, SLC1A3, SLC39A14, SLC7A11, SMARCA1, SOBP, SOD2, SORD, SOX4, SOX9, SPARCL1, SPOCK1, STEAP1, SV2A, SYT1, SYT17, TBX3, TCIRG1, THBS2, TIMP1, TLR4, TMEM100, TMEM14A, TMOD1,
TNC, TOP2A, TPST1, TRIP13, TSPAN6, TSPAN7, TSPYL5, TUBB, TUBB4A, UBE3C, VEGFA, VSNL1, WASL, WDR7, WNT5A, YBX3, YME1L1, ZNF532, ZW10

Down-regulated or lower (234):
ACACB, ADD3, ADGRG2, ADGRG6, ADH1B, ADIPOQ, ADM, AFF1, AGTR1, AIM2, ALAS2, AMPD1, ANXA3, APOA2, APOBEC3A, APOBEC3B, APOBEC3G, AREG, ATP8A1, ATP8B1, ATXN7, BBX, BIRC3, BST2, BTG3,
BTK, C5, C5AR1, CA4, CAVIN2, CBR3, CCDC69, CCL5, CCNA1, CCNE2, CCNL2, CCR7, CD36, CD48, CD69, CD79A, CDA, CDH1, CDKN1A, CEACAM6, CEACAM8, CFD, CFLAR, CHEK1, CITED2,
CLC, CLIC3, CLIC5, COL2A1, CRABP1, CRISP3, CSF2RB, CTSS, CXCL11, CXCL12, CYTIP, DAPK1, DEFB1, DENND1A, DENND1B, DHRS11, DNAJA3, DNASE1L3, DNMT3B, DSG2, DUSP5, DYSF, EPHA2, EPYC, ERAP2,
F2RL1, FABP4, FBXW12, FCGR3B, FCN1, G0S2, GCH1, GDF15, GLS, GNG11, GPD1, GPR171, GPR183, GPX3, GRN, HAUS2, HBD, HBZ, HERC5, HMOX1, HNRNPA3, HOXB6, HSD17B2, HSPA13, ICAM2,
ID1, IFI27, IFI44L, IFIT1, IFIT2, IFIT3, IGF2BP3, IGFBP1, IGLL1, IL18RAP, IL7R, INSIG1, IRF4, ISG15, ITGBL1, ITPR3, JCHAIN, JMJD6, KAT2B, KAZN, KDM6A, KLF6, KRT18, LAPTM4B, LDLRAP1,
LGALS4, LIN28A, LPIN1, LSM5, LY75, LYPD1, LYZ, MALL, MARCKS, MCOLN1, MGLL, MICB, MSANTD2, MXD1, MYBL1, MZB1, NANOG, NGRN, NOTCH2NLA, NPIPB3, NR2F2, OAS1, OASL, OSBPL2, PALMD,
PBX3, PCK1, PDCD4, PDE10A, PDLIM5, PELI1, PERP, PEX11A, PF4, PHACTR2, PHLDA1, PIM2, PLAC8, PLIN1, PLK2, PLVAP, POU2AF1, PPBP, PPP3CC, PRKAR2B, PRKD2, PROM1, PSMA7, RAB11FIP1, RAPGEF2,
RASGRP3, RCN1, RGS1, RPIA, RRAD, RRAGD, RRS1, RSAD2, S100A12, SCAND1, SCGB2A2, SCYL3, SDC1, SDCBP, SELL, SKAP2, SLAMF7, SLC20A1, SLC22A1, SLC26A3, SLC39A8, SLC3A1, SMC1A, SORBS1, STK17A,
STK38, STUB1, SUCO, TAX1BP1, TCEA2, TCL1A, TEK, TFAP2A, TFPI, TFPI2, TIE1, TIMM22, TMEM140, TMPRSS11E, TNFAIP8, TNFRSF17, TNFSF4, TOB1, TPD52, TPD52L2, TUBB2A, TXNIP, UBE2G2, UPP1, VWF,
WT1, XPNPEP1, YTHDF1, ZBTB20, ZNF160, ZNF586, ZNF611, ZNF721, ZNF91
